Organism: Mus musculus
Source: Enrichr library HDSigDB Mouse 2021
Set type: gene signatures collected for Huntington's disease research
Resource: https://www.hdinhd.org/

Genes (10):
Barx2 Mycl Myrf Nkx2-2 Nkx6-2 Olig1 Olig2 Sox10 Sox3 Sox8

Gene list: Transcription Factors Encoding Genes Enriched In Newly Formed Oligodendrocytes PMID25186741
Study: PMID:25186741
